Organism: Homo sapiens
Source: Enrichr library LINCS L1000 Chem Pert
Set type: genes differentially expressed after treatment with a drug or compound
Resource: https://clue.io/

Up-regulated or higher (204):
AASS, ABI2, ABL1, ACAN, ACTR1A, ADAM23, ADAR, ADO, AHCYL2, ALDH3A1, ALDH3A2, ALDOC, ALOX5AP, AMACR, ANKMY1, ANKRD12, ANKRD36BP2, ANO1, ANP32A-IT1, AOX1, APIP, APLNR, APOE, APPBP2, AQP4,
ARF3, ARF4, ARHGAP28, ARHGAP35, ARID1A, ARSD, ASGR2, ATP13A1, ATP2B3, ATP5ME, ATP6V0C, BATF, BHLHE40, BNC2, BRAP, BRCA2, C1QA, C1QB, C2CD2L, C3orf18, C6orf47, C6orf62, CA12, CA4, CACNA1D,
CACYBP, CALD1, CALM2, CALU, CAV1, CAV2, CBFA2T2, CCDC22, CCDC6, CCHCR1, CCR9, CD2AP, CD3G, CD4, CD44, CD81, CDC14B, CDK13, CDS2, CELF2, CFH, CHM, CHRDL1, CIZ1, CLASP2,
CLCN7, CLN3, CLPX, CLTA, CNPY3, COL1A1, COL6A3, COPS7B, CPOX, CRISP1, CRKL, CSF2, CSF2RA, CSNK1E, CXCL10, CXCL11, DAP, DGCR8, DGKZ, DICER1, DLEC1, DLGAP4, DSG2, DTL, EDA,
EDEM3, EI24, EIF2B3, EIF2D, ELAVL1, EN1, ENPP1, EP300, EP400, EPS8L1, ERBB3, ERGIC3, ETS2, EXOG, FAM184A, FAM53C, FBXL6, FBXO11, FBXO24, FBXO7, FERMT2, FOSL2, GFAP, GNB5, GOLGB1,
GPRASP3, GUCY1B1, GYG2, H2BC11, HACD3, HCRT, HDAC6, HEMK1, HERC6, HIGD1B, HIGD2A, HOMER3, HSPH1, HUS1, IFT122, IGFBP6, IGHM, IL16, IMPG1, ITCH, KAT6B, KAZALD1, KCNJ12, KCNJ5, KCNK5,
KDM6A, KIF15, KRT4, KRT5, LAP3, LEPR, LHX1, MAPRE3, MEAK7, MIF, MTF2, NABP1, NAXD, NFX1, NOTCH1, NOX4, NOX5, NR0B1, NR0B2, NRF1, NRSN2, NRTN, OSGIN1, P4HA2, PDHX,
PKP3, PLPBP, PMVK, POU5F1P4, PRKCQ, PRLH, PSMG1, PTK2B, PTPRF, QTGAL, RAB3GAP2, RAP2A, RASGRF1, RPAIN, RUFY3, SKP1, SPP1, ST3GAL5, STK10, SYNGR3, TCTA, TF, THAP1, TM2D3, TMEM70,
TP53BP1, TRAP1, UBL4A, VCAM1

Down-regulated or lower (175):
FMR1 RPS6 NALF2 PSMC4 GAPDH ANXA11 DHX9 IDH3G IGF2R CORIN KLHL35 TOX4 FASTKD1 FCMR SIKE1 AP1M2 L1CAM SPINK2 SNCA RPL18 REEP4 CMAHP CHEK1 MNAT1 ITGB3BP
XBP1 FXR1 NUP133 CCL5 CDH6 ANXA2P3 DUSP26 AIMP2 PCLAF SSTR3 DHRS2 ADARB1 ME2 DYRK2 GPR63 BCR THAP11 PRR15L FDFT1 CDKN2B PKLR PHC1 TMEM242 C22orf31 HBB
GGA1 TACC2 ELOC FAM162A FEV APOBEC3G LYRM1 AP2B1 MVB12B MEF2C BTBD3 ASRGL1 SHB ATG9A CCDC81 ALDH6A1 TOP2A RBM48 ABCC6 UBE3C RPA1 PDE4DIP CYP1A1 KNL1 ADGRE3
PIGB HMGCS1 HTRA1 SLC39A4 FBLN2 SOX11 BGN TMED10 KNG1 EVA1B BCLAF1 TCERG1 ASS1 CD7 MYBL2 BPHL ARF1 CYP51A1 BICD2 TAFAZZIN ANKRD2 ADCY2 AMBRA1 NR2F6 CHRNA4
RITA1 TSKU ASCC3 DDX49 COPB2 ACTA2 SNHG20 IARS2 GATA3 ALG6 NR3C1 EHMT1 EPRS1 PPP2R5D AP3D1 TNF RGS2 PGRMC1 GNG11 MROH9 SLC5A6 IGFALS SMNDC1 SSBP2 ATP6V1D
PTPN1 BUB1 IGFBP3 PTPRC AKT1 CHRNA5 ALDH18A1 CISD1 LBR SATB1 ISL1 ARID5B FKBP1A GDI2 CCKAR HNRNPL CDKN2D FTSJ1 ARSL CAPZB FANCI CDC42 EPN2 INTS15 CTDP1
EPB41L1 EIF3M CYP2W1 DPP6 SNX6 RREB1 CD82 DICER1 DRAM1 IL27RA EID1 SEC61A2 ZNF768 ARID5A ALMS1 L1TD1 CLINT1 TRAM2 PPP2R3C SLF2 CADM1 CREB3L1 POP4 NPEPL1 CPSF7

Gene list: CPC006 HA1E 24H-bi 2536-10.0
